Organism: Homo sapiens
Source: Enrichr library LINCS L1000 Chem Pert
Set type: genes differentially expressed after treatment with a drug or compound
Resource: https://clue.io/

Up-regulated or higher (62):
- ABI2 (abl interactor 2)
- ACAA2 (acetyl-CoA acyltransferase 2)
- ACTB (actin beta)
- AGPAT5 (1-acylglycerol-3-phosphate O-acyltransferase 5)
- ANPEP (alanyl aminopeptidase, membrane)
- ATP6V0A1 (ATPase H+ transporting V0 subunit a1)
- BAG3 (BAG cochaperone 3)
- BICD2 (BICD cargo adaptor 2)
- CAD (carbamoyl-phosphate synthetase 2, aspartate transcarbamylase, and dihydroorotase)
- CAPN10 (calpain 10)
- CCDC144A (coiled-coil domain containing 144A)
- CCL5 (C-C motif chemokine ligand 5)
- CCND2 (cyclin D2)
- CDH3 (cadherin 3)
- CHAC1 (ChaC glutathione specific gamma-glutamylcyclotransferase 1)
- CHRDL1 (chordin like 1)
- CLEC4A (C-type lectin domain family 4 member A)
- COL11A1 (collagen type XI alpha 1 chain)
- COPS7B (COP9 signalosome subunit 7B)
- CXCR4 (C-X-C motif chemokine receptor 4)
- CYP1A2 (cytochrome P450 family 1 subfamily A member 2)
- CYTH1 (cytohesin 1)
- DBP (D-box binding PAR bZIP transcription factor)
- DEFB1 (defensin beta 1)
- EAPP (E2F associated phosphoprotein)
- EFCAB11 (EF-hand calcium binding domain 11)
- EHMT1 (euchromatic histone lysine methyltransferase 1)
- FBXO9 (F-box protein 9)
- FERMT2 (FERM domain containing kindlin 2)
- FSD1 (fibronectin type III and SPRY domain containing 1)
- GNB5 (G protein subunit beta 5)
- HSPH1 (heat shock protein family H (Hsp110) member 1)
- HTR5A (5-hydroxytryptamine receptor 5A)
- HUNK (hormonally up-regulated Neu-associated kinase)
- HUS1 (HUS1 checkpoint clamp component)
- IGHM (immunoglobulin heavy constant mu)
- ITGA4 (integrin subunit alpha 4)
- KCNMA1 (potassium calcium-activated channel subfamily M alpha 1)
- KDM4A (lysine demethylase 4A)
- KLHL9 (kelch like family member 9)
- MBNL1 (muscleblind like splicing regulator 1)
- MELK (maternal embryonic leucine zipper kinase)
- MLEC (malectin)
- MSX1 (msh homeobox 1)
- NAXD (NAD(P)HX dehydratase)
- NPEPL1 (aminopeptidase like 1)
- NPRL3 (NPR3 like, GATOR1 complex subunit)
- NQO2 (N-ribosyldihydronicotinamide:quinone dehydrogenase 2)
- OXA1L (OXA1L mitochondrial inner membrane insertase)
- PARD3 (par-3 family cell polarity regulator)
- PATZ1 (POZ/BTB and AT hook containing zinc finger 1)
- PGAM1 (phosphoglycerate mutase 1)
- PGM1 (phosphoglucomutase 1)
- POLD4 (DNA polymerase delta 4, accessory subunit)
- REEP4 (receptor accessory protein 4)
- RPS6KB1 (ribosomal protein S6 kinase B1)
- RREB1 (ras responsive element binding protein 1)
- SOS2 (SOS Ras/Rho guanine nucleotide exchange factor 2)
- SOX4 (SRY-box transcription factor 4)
- TDRD3 (tudor domain containing 3)
- ZNF329 (zinc finger protein 329)
- ZNF821 (zinc finger protein 821)

Down-regulated or lower (40):
- CREBZF (CREB/ATF bZIP transcription factor)
- BLNK (B cell linker)
- LINC01565 (long independently transcribed non-coding RNA 1565)
- CCNF (cyclin F)
- ASPH (aspartate beta-hydroxylase)
- DDX27 (DEAD-box helicase 27)
- CD7 (CD7 molecule)
- ASGR2 (asialoglycoprotein receptor 2)
- ARPC2 (actin related protein 2/3 complex subunit 2)
- ANO1 (anoctamin 1)
- HESX1 (HESX homeobox 1)
- AKR1C1 (aldo-keto reductase family 1 member C1)
- HADHB (hydroxyacyl-CoA dehydrogenase trifunctional multienzyme complex subunit beta)
- HOXA11 (homeobox A11)
- BZW1 (basic leucine zipper and W2 domains 1)
- AURKA (aurora kinase A)
- FOXG1 (forkhead box G1)
- CLDN7 (claudin 7)
- ACSBG1 (acyl-CoA synthetase bubblegum family member 1)
- WDR26 (WD repeat domain 26)
- DNAJB4 (DnaJ heat shock protein family (Hsp40) member B4)
- NOLC1 (nucleolar and coiled-body phosphoprotein 1)
- CMAS (cytidine monophosphate N-acetylneuraminic acid synthetase)
- DDX31 (DEAD-box helicase 31)
- STK25 (serine/threonine kinase 25)
- ART3 (ADP-ribosyltransferase 3 (inactive))
- ARFRP1 (ARF related protein 1)
- B4GALT7 (beta-1,4-galactosyltransferase 7)
- L1CAM (L1 cell adhesion molecule)
- IGFBP3 (insulin like growth factor binding protein 3)
- AHNAK (AHNAK nucleoprotein)
- CRB1 (crumbs cell polarity complex component 1)
- L1TD1 (LINE1 type transposase domain containing 1)
- BLOC1S1 (biogenesis of lysosomal organelles complex 1 subunit 1)
- HLA-DMA (major histocompatibility complex, class II, DM alpha)
- DKK3 (dickkopf Wnt signaling pathway inhibitor 3)
- CIB2 (calcium and integrin binding family member 2)
- NUDT21 (nudix hydrolase 21)
- NTRK2 (neurotrophic receptor tyrosine kinase 2)
- TMEM248 (transmembrane protein 248)

Set: CPC004 HCC515 6H-promazine hydrochloride-10.0
